Organism: Homo sapiens
Source: Harmonizome dataset LINCS L1000 CMAP Signatures of Differentially Expressed Genes for Small Molecules
Set type: small molecule perturbation
Association: gene-small molecule associations by differential expression of gene following small molecule perturbation
Measurement: gene expression by L1000 assay

Increased expression (70):
- 1060P11.3
- ABAT (4-aminobutyrate aminotransferase)
- AGR2 (anterior gradient 2, protein disulphide isomerase family member)
- AKR1C1 (aldo-keto reductase family 1 member C1)
- AKR1C2 (aldo-keto reductase family 1 member C2)
- AKR1C3 (aldo-keto reductase family 1 member C3)
- ARHGEF3 (Rho guanine nucleotide exchange factor 3)
- ASRGL1 (asparaginase and isoaspartyl peptidase 1)
- BAD (BCL2 associated agonist of cell death)
- BASP1 (brain abundant membrane attached signal protein 1)
- BLVRB (biliverdin reductase B)
- C14orf132 (chromosome 14 open reading frame 132)
- C2CD5 (C2 calcium dependent domain containing 5)
- CAPN1 (calpain 1)
- CCNG2 (cyclin G2)
- CLDN10 (claudin 10)
- CLU (clusterin)
- CRIP1 (cysteine rich protein 1)
- CST3 (cystatin C)
- CTSD (cathepsin D)
- CYBA (cytochrome b-245 alpha chain)
- DHCR24 (24-dehydrocholesterol reductase)
- DPP4 (dipeptidyl peptidase 4)
- EEF1A2 (eukaryotic translation elongation factor 1 alpha 2)
- EPHX1 (epoxide hydrolase 1)
- F13A1 (coagulation factor XIII A chain)
- FBLN1 (fibulin 1)
- FHL1 (four and a half LIM domains 1)
- FLNA (filamin A)
- FXYD3 (FXYD domain containing ion transport regulator 3)
- GPX4 (glutathione peroxidase 4)
- H1-0 (H1.0 linker histone)
- H1-2 (H1.2 linker histone, cluster member)
- H2AC25 (H2A clustered histone 25)
- H2AC6 (H2A clustered histone 6)
- H2BC12 (H2B clustered histone 12)
- H2BC12L (H2B clustered histone 12 like)
- H2BC5 (H2B clustered histone 5)
- HCAR3 (hydroxycarboxylic acid receptor 3)
- HMG20B (high mobility group 20B)
- HSD17B11 (hydroxysteroid 17-beta dehydrogenase 11)
- HSPB8 (heat shock protein family B (small) member 8)
- LAMP2 (lysosome associated membrane protein 2)
- MAL (mal, T cell differentiation protein (MAL blood group))
- MEIS1 (Meis homeobox 1)
- MUC1 (mucin 1, cell surface associated)
- MYH10 (myosin heavy chain 10)
- P4HTM (prolyl 4-hydroxylase, transmembrane)
- PBX1 (PBX homeobox 1)
- PDZK1 (PDZ domain containing 1)
- PDZK1IP1 (PDZK1 interacting protein 1)
- PPL (periplakin)
- PRDX2 (peroxiredoxin 2)
- PRKCB (protein kinase C beta)
- PYCARD (PYD and CARD domain containing)
- QPRT (quinolinate phosphoribosyltransferase)
- REC8 (REC8 meiotic cohesin complex component)
- S100P (S100 calcium binding protein P)
- SCNN1A (sodium channel epithelial 1 subunit alpha)
- SELENOP (selenoprotein P)
- SERPINA1 (serpin family A member 1)
- SLC44A4 (solute carrier family 44 member 4)
- TKT (transketolase)
- TM7SF2 (transmembrane 7 superfamily member 2)
- TNFSF10 (TNF superfamily member 10)
- TPP1 (tripeptidyl peptidase 1)
- TXNIP (thioredoxin interacting protein)
- UCP2 (uncoupling protein 2)
- VAT1 (vesicle amine transport 1)
- ZNF91 (zinc finger protein 91)

Decreased expression (52):
AGO2, ARL4C, ASAP2, CCDC86, CCL2, CCNE2, CDC42, CDC45, CHIC2, CTNNAL1, DIPK1A, DUSP6, EFEMP1, EPB41L4B, EPHA3, FABP4, FABP5, FABP7, FOSL1, GPM6B, HBEGF, HES1, IER3, IL13RA2, INHBA,
ITGA6, MAFF, MAGEA3, MAGEA6, ME2, MT1X, MYBL1, NOLC1, NT5E, NTRK2, PCSK1, PDE4B, PDGFRA, PHLDA1, PLAT, PNP, RGS4, SCRG1, SFRP1, SLC25A32, SLC5A3, SLCO4A1, SPRY2, TM4SF1, UAP1,
WDR43, YRDC

Set: BRD-K77625799_vandetanib_HCC515_24_h_3.33_um
